Organism: Homo sapiens
Source: CM4AI KOLF21J CRISPRi Gene Perturbation Atlas, Harmonizome

Up-regulated genes (205):
ABCA4, ACOT1, ACSM4, ADORA3, ADRA1B, APOA2, APOB, ARHGAP20, ARMS2, ASB12, ATP6V0D2, BDKRB1, BEST3, BHLHA9, C1QTNF2, C2orf66, CABP4, CALCA, CBR4, CCR10, CD300H, CD79A, CDC14C, CEBPE, CEP295NL,
CER1, CFAP107, CFHR3, CFHR5, CHRNG, CITED1, CNNM2, CSPG5, CST1, CX3CL1, DACH2, DEFB1, DEPP1, DIO3, DNAH2, DNPEP, DOK7, DPRX, DUOX2, ECI2, EPO, ERMN, ERVW-1, FAM240A, FAM90A26,
FGD2, FHL2, FOSB, GAS2L1, GAS7, GIMAP4, GJB1, GLYATL1B, GNA15, GOLGA8R, GOLIM4, GP1BB, GPR22, GPX5, GREP1, HAS1, HNRNPU, HRH1, HSPH1, IL5, ITGA8, ITGB3, JAML, KCNA7, KCNC2,
KCNJ1, KCNQ2, KIF4B, KLK4, KRCC1, KRTAP10-4, LAPTM5, LCN15, LEPROTL1, LHX2, LPIN2, LTF, LUZP4, MAGED4, MAPK11, MAS1, MBOAT4, MCCD1, MEIG1, MMP17, MOV10L1, MS4A7, MYH4, MYO7B, NAB2,
NLRP14, NOTCH2, NPHP1, NTMT2, NTSR2, OC90, OLAH, OR1B1, OR2T8, OR51T1, OR9K2, OSTN, OTOP2, P2RX3, PARP3, PAX7, PAX8, PCDHB11, PCDHGA7, PDCD1, PF4V1, PHOX2A, PIPOX, PLAT, PLPPR4,
PNLIPRP2, PNPLA1, POLE3, PPP6C, PRRT1B, PRSS57, PTCRA, PTH, RANBP3L, RAP1GAP, RASSF6, REV1, RHD, RNASE1, RNF144B, RPUSD4, RS1, RSAD2, RSPH4A, RTL9, RXFP2, S100Z, SAMD11, SAMHD1, SASH3,
SCGB1A1, SCML4, SCRT1, SERPIND1, SFTA2, SIGLEC9, SIM2, SIX6, SLC22A24, SLC6A19, SLCO3A1, SOAT1, SPDYE10, SPNS3, SST, STAMBP, STPG3, STYXL2, SULF1, SULT6B1, TAS2R19, TAS2R46, TAS2R60, TBATA, TGM6,
THRA, TIMD4, TLR4, TMEM198, TMEM270, TNFRSF14, TNR, TP53INP2, TPPP, TRIM60, TRIM7, TRIML2, TRPM5, TSGA13, TSPAN19, TSPAN32, UBL3, ULBP3, VCAN, VWA7, WDR93, WEE2, WFDC10A, XPNPEP2, ZC3H11B,
ZNF44, ZNF556, ZNF99, ZPR1, ZZZ3

Silenced gene: RBM23
